Organism: Mus musculus (genes given as human orthologs)
Source: ChEA3 benchmark signatures
Content: genes that go down after a single transcription factor is knocked out, knocked down or overexpressed (GEO study)

Genes (312):
ABCA3, ABHD17C, ABHD4, ABLIM1, ACE, ACTA2, ACTB, ACTC1, ACTG1, ACTN4, ACTR2, ACVRL1, ADAMTS1, ADGRE5, ADH1A, AGER, AHSP, AKAP12, ALAS2, ANKRD13A, ANXA2, ANXA3, ANXA5, APLNR, APOE,
APP, AQP1, AQP5, ARHGDIA, ARPC2, ARPC3, ARPC5, ATP11A, ATP6V0C, B2M, B4GALT1, BCAM, BEX2, BGN, BSG, C3, CALD1, CALR, CALU, CAPNS1, CAV1, CAV2, CAVIN2, CCN2, CD34,
CD74, CD81, CD93, CD99, CDH11, CDH5, CEBPA, CLDN18, CLDN5, CLIC3, CLIC4, CLPTM1, CNN2, CNN3, COL13A1, COL1A1, COL1A2, COL3A1, COL4A1, COL4A2, COL5A2, COL6A1, COL6A2, COL6A3, CRIP2,
CSRP1, CST3, CTSC, CTSD, CTSH, CTSL, CYB5R3, DAG1, DLK1, DPT, DRAM1, DUSP6, DYNLL1, EEF1A1, EIF4H, ELN, ELOVL5, EMCN, EMP2, ENPP2, ESAM, ETS1, ETS2, F2R, FABP5,
FBLN5, FBN1, FERMT2, FHL1, FKBP9, FMO2, FN1, FTH1, FXYD5, GABARAP, GAS6, GIMAP4, GNAI2, GNAS, GNB2, GNG11, GNG5, GPX1, GPX3, GPX4, GRN, GSN, GUCY1A1, GUCY1B1, GYG1,
H1-0, HOPX, HP, HSD11B1, HSPA5, HSPB1, ICAM2, IER3, IFITM1, IFITM2, IFITM3, IGF2R, IGFBP4, IGFBP6, IGFBP7, IL5, INMT, INPP5A, ISCA1, ISCU, ISG20, ITM2A, ITM2B, ITM2C, ITPKB,
KDR, LAMA4, LAMP1, LAPTM4A, LBP, LCN2, LGALS1, LIMCH1, LIMS1, LOX, LPCAT1, LRP10, LYVE1, MACF1, MALAT1, MAP1LC3A, MAPK3, MATN4, MCAM, MEG3, MEST, MFAP2, MFAP4, MFGE8, MGP,
MID1IP1, MMP2, MPRIP, MSLN, MSN, MUC1, MXRA8, MYADM, MYH14, MYL6, MYL7, MYL9, MYLK, MYO1C, NAPSA, NFKBIA, NNAT, NPC2, NR1I4, NREP, NRP1, OAT, OAZ2, PALLD, PALM2AKAP2,
PDPN, PECAM1, PHLDA1, PICALM, PLIN2, PLK2, PLPP3, PLTP, PLXND1, PMP22, PODXL, PON1, POSTN, PPIB, PPID, PPP1R14C, PPP1R3C, PRDX6, PRKAR1A, PRNP, PRX, PSAP, PTMS, RABAC1, RAC1,
RAMP2, RBP1, RCSD1, RGCC, RGS2, RHOA, RHOB, RNASE4, RPL39, RRAS, RSU1, RTN4, S100A11, S100A16, S100A6, SARAF, SCGB1A1, SCGB3A1, SCGB3A2, SCNN1A, SCP2, SELENBP1, SELENOP, SEPTIN4, SERINC3,
SERPINE2, SERPING1, SERPINH1, SFTPA1, SFTPB, SFTPC, SFTPD, SH3BGRL3, SHISA5, SLC34A2, SLC39A8, SNRK, SNX17, SNX3, SOCS2, SOX17, SOX18, SPARC, SPARCL1, SPRY1, SPTAN1, SPTBN1, SQSTM1, SREBF1, SRGN,
TBX2, TCF21, TENT5C, TGFB1I1, TGM2, THBD, TIE1, TIMP3, TINAGL1, TJP1, TMBIM1, TMBIM6, TMEM176A, TMEM176B, TMEM37, TMEM50B, TMSB10, TMSB4X, TNS1, TPM4, TPT1, TSC22D1, TSPAN13, TSPAN9, TUBA1A,
TXNDC5, TXNIP, UBA52, UBC, UPK3B, VAMP8, VASP, VIM, WNT2, XBP1, XIST, YPEL3

Experiment: MYCN OE MOUSE GSE6077 CREEDSID GENE 40 DOWN
